Gene list: CPC010 PC3 6H-mls-0425590.0001-10.0
Species: Homo sapiens
Database: Enrichr library LINCS L1000 Chem Pert
Set type: genes differentially expressed after treatment with a drug or compound
Resource: https://clue.io/

Up-regulated or higher (15):
ADH5 ADSL BBIP1 BRAP CCL25 DICER1 EML3 HSPH1 IGHM MELK NR0B1 NR0B2 PTK2B RASA1 TBC1D1

Down-regulated or lower (11):
- ALDH7A1 (aldehyde dehydrogenase 7 family member A1)
- ARHGAP33 (Rho GTPase activating protein 33)
- ATP6V1C1 (ATPase H+ transporting V1 subunit C1)
- CCDC33 (coiled-coil domain containing 33)
- CCDC40 (coiled-coil domain 40 molecular ruler complex subunit)
- COX7A2 (cytochrome c oxidase subunit 7A2)
- GINS2 (GINS complex subunit 2)
- HBB (hemoglobin subunit beta)
- MAPKAPK2 (MAPK activated protein kinase 2)
- MTCL1 (microtubule crosslinking factor 1)
- RBKS (ribokinase)
